# SB 216763

Organism: Homo sapiens
Source: Harmonizome dataset DeepCoverMOA Drug Mechanisms of Action
Set type: drug perturbation
Association: gene-small molecule associations by differential expression of gene following small molecule perturbation
Measurement: protein expression by mass spectrometry

High expression (97):
MYH4 MYH2 MYH7B TNNC2 MYH6 CELSR3 AXIN2 SBSN SYTL2 JAG1 TBX3 ZNF503 TGFB1 MSX1 PDE7A AREG RBP1 PITPNM1 STEAP1 ARID5B SLC1A5 MAST2 NHSL1 RUNX2 ZNF124
CLK4 VDR VSNL1 ZNF385A ADAM19 NAV3 NR2F2 CLK1 CDK6 ITPKA AJUBA CLK3 MPHOSPH9 PLEKHJ1 SEC24D GALNT18 MCM9 TTC17 TMEM200A BMP4 SEMA3C BDNF EIF2B4 SIRT7 ITPKB
ZNF286A SMPD1 PHLDB3 MYPOP ZDHHC8 ZNF451 NEU1 CTNNB1 KLHL20 B3GNT2 TFAP2A ZNF827 SLC33A1 ARHGAP22 RCAN1 SNRNP48 BHLHA15 SLC1A3 ERVMER34-1 TNFRSF10A KLHDC10 CENATAC ITPRIP MAST3 UAP1L1
DDIT4 SH3RF2 DNAJB9 CHRNA5 CCDC82 BCL2L12 SLC5A6 FAM110C FOXC1 FBXO46 VWA1 NR2F1 PLXNB1 CREG1 JAG2 ZNF180 CTSC STEAP2 ICAM5 GLS CXADR OGG1

Low expression (100):
- CYP24A1 (cytochrome P450 family 24 subfamily A member 1)
- MT2A (metallothionein 2A)
- GRB7 (growth factor receptor bound protein 7)
- PDCD4 (programmed cell death 4)
- MAFF (MAF bZIP transcription factor F)
- TNFRSF6B (TNF receptor superfamily member 6b)
- LIPT2 (lipoyl(octanoyl) transferase 2)
- PCDH1 (protocadherin 1)
- SMAD3 (SMAD family member 3)
- TACSTD2 (tumor associated calcium signal transducer 2)
- CCDC9B (coiled-coil domain containing 9B)
- AKAP12 (A-kinase anchoring protein 12)
- PPL (periplakin)
- VSIR (V-set immunoregulatory receptor)
- HECA (HECA ribonucleoprotein granule regulator)
- PBXIP1 (PBX homeobox interacting protein 1)
- ELF3 (E74 like ETS transcription factor 3)
- HMGCS1 (3-hydroxy-3-methylglutaryl-CoA synthase 1)
- NOTCH3 (notch receptor 3)
- CLDN3 (claudin 3)
- WNT16 (Wnt family member 16)
- FDFT1 (farnesyl-diphosphate farnesyltransferase 1)
- CDKN1C (cyclin dependent kinase inhibitor 1C)
- GPRC5A (G protein-coupled receptor class C group 5 member A)
- GARRE1 (granule associated Rac and RHOG effector 1)
- COQ8A (coenzyme Q8A)
- CRIPT (CXXC repeat containing interactor of PDZ3 domain)
- ZNF608 (zinc finger protein 608)
- MT1E (metallothionein 1E)
- SARDH (sarcosine dehydrogenase)
- ERRFI1 (ERBB receptor feedback inhibitor 1)
- CRIP2 (cysteine rich protein 2)
- PHF1 (PHD finger protein 1)
- CPA4 (carboxypeptidase A4)
- LTBP3 (latent transforming growth factor beta binding protein 3)
- WBP2 (WW domain binding protein 2)
- YPEL5 (yippee like 5)
- ADD3 (adducin 3)
- GJB3 (gap junction protein beta 3)
- ATXN3 (ataxin 3)
- ELFN2 (extracellular leucine rich repeat and fibronectin type III domain containing 2)
- CASTOR2 (cytosolic arginine sensor for mTORC1 subunit 2)
- SUN2 (Sad1 and UNC84 domain containing 2)
- AXL (AXL receptor tyrosine kinase)
- PCMTD2 (protein-L-isoaspartate (D-aspartate) O-methyltransferase domain containing 2)
- RNF5 (ring finger protein 5)
- ALDH3B1 (aldehyde dehydrogenase 3 family member B1)
- DHRS3 (dehydrogenase/reductase 3)
- PNPLA8 (patatin like domain 8, phospholipase A2)
- LRP10 (LDL receptor related protein 10)
- PRKCH (protein kinase C eta)
- NR1D1 (nuclear receptor subfamily 1 group D member 1)
- SAMD9 (sterile alpha motif domain containing 9)
- PRSS8 (serine protease 8)
- TAF10 (TATA-box binding protein associated factor 10)
- TMCO4 (transmembrane and coiled-coil domains 4)
- APOBEC3B (apolipoprotein B mRNA editing enzyme catalytic subunit 3B)
- SYDE1 (synapse defective Rho GTPase activating protein 1)
- RB1CC1 (RB1 inducible coiled-coil 1)
- OPTN (optineurin)
- TDRKH (tudor and KH domain containing)
- TCF7L2 (transcription factor 7 like 2)
- MYO1E (myosin IE)
- TEP1 (telomerase associated protein 1)
- KLHL5 (kelch like family member 5)
- IFT70B (intraflagellar transport 70B)
- RALGPS2 (Ral GEF with PH domain and SH3 binding motif 2)
- BCAS3 (BCAS3 microtubule associated cell migration factor)
- TMEM59 (transmembrane protein 59)
- TIMP2 (TIMP metallopeptidase inhibitor 2)
- EVPL (envoplakin)
- IRF2 (interferon regulatory factor 2)
- APOL2 (apolipoprotein L2)
- POP5 (POP5 ribonuclease P/MRP subunit)
- SLC49A4 (solute carrier family 49 member 4)
- AHNAK2 (AHNAK nucleoprotein 2)
- SLC67A1 (solute carrier family 67 member 1)
- S100A5 (S100 calcium binding protein A5)
- CDC25C (cell division cycle 25C)
- APBB1 (amyloid beta precursor protein binding family B member 1)
- BSDC1 (BSD domain containing 1)
- ATG13 (autophagy related 13)
- OAF (out at first homolog)
- RTN4R (reticulon 4 receptor)
- TJP3 (tight junction protein 3)
- SLC38A2 (solute carrier family 38 member 2)
- ZNF740 (zinc finger protein 740)
- FADS1 (fatty acid desaturase 1)
- EHD2 (EH domain containing 2)
- YIPF4 (Yip1 domain family member 4)
- RNF181 (ring finger protein 181)
- MB21D2 (Mab-21 domain containing 2)
- ZC3H6 (zinc finger CCCH-type containing 6)
- RBL2 (RB transcriptional corepressor like 2)
- CCDC28A (coiled-coil domain containing 28A)
- NARF (nuclear prelamin A recognition factor)
- SERPINE1 (serpin family E member 1)
- DIP2B (DIP2 acetate--CoA ligase B (putative))
- DTX3L (deltex E3 ubiquitin ligase 3L)
- CALCOCO1 (calcium binding and coiled-coil domain 1)

Link: https://pubchem.ncbi.nlm.nih.gov/compound/176158
